# CRCGN017_MCF10A.WT.HP_24H:N18

Organism: Homo sapiens
Source: Harmonizome dataset Carcinogenome Chemical Perturbation Carcinogenicity Signatures
Set type: small molecule perturbation
Association: gene-small molecule perturbation associations by differential expression of gene following small molecule perturbation
Measurement: gene expression by L1000 assay

mitomycin c 10.96 um perturbation at 24 h in MCF10A.WT.HP (Carcinogenome)

Increased expression (423):
RGS2, PTGS2, DUSP14, SPAG4, CDPF1, ADO, WIF1, FHL2, SLC1A4, SESN1, COMP, INPP1, CHIC2, ST6GALNAC2, DERA, LRP10, TIGAR, DDX60, PPP1R13B, OAS2, BLCAP, INPP4B, TP53I3, SLC2A6, PACSIN3,
CCDC90B, SPATA20, GOLGA8N, NLRX1, HERC6, TESK2, CEMIP2, COX7A2, DDB2, NRBF2, FIS1, IRF9, SAMD9, HLA-A, SLC45A2, ZNF365, CLBA1, TICAM1, TRIM45, GOLGA8F, ATP6V1E1, KRT34, AP3M2, TDRD7, PRCP,
DUSP11, AAMDC, ZNF197, MYO1F, DAPL1, ADRB2, CA8, CDK20, YPEL5, TRAPPC3, RTP4, SUGCT, ITGAM, KCNA5, ABCA5, ATP6V1D, TEC, BCL2L14, TINF2, PEA15, ANXA4, RALA, ACAA1, IFIT1, PYCARD,
STAT5A, TRIM21, CD69, FGR, ERCC6, PAAF1, PCNA, CSRNP2, PSTPIP2, PFKFB2, RSF1, RALGDS, KRT33B, DYRK3, UBE2L6, CD226, PLK2, ANKRA2, SHFL, PHLDA3, TSPAN6, MKNK1, SH3GL3, IER5, FDXR,
PRSS23, GABARAPL1, STK38L, HLA-C, SMAD3, DHX58, TRIAP1, PIEZO2, CALCOCO1, BECN1, MOK, CELF2, RECQL, TTLL1, FASN, PLA2G15, TUFT1, UFM1, SPAG16, PYGL, SMIM41, NCF2, TBX21, TEX2, PIK3C3,
KLK2, PKDREJ, MAP9, CA14, TASL, OBP2B, CTF1, PSG7, MX1, CHMP5, HPS5, RABGGTA, SYNPO2, ODAD2, COL4A5, LAIR2, GRM3, RLN2, COQ6, LYPD3, CHRNA10, HOXB13, ZNF136, ZMAT3, MRPL33,
EFCC1, PIWIL2, NOP10, RFPL3, DNAJB14, GPR137B, ATP10D, BNC2, OR7A5, CTLA4, SLC12A6, KIAA1614, TPST2, EMSY, LIN7B, MPC2, PTGER4, TYR, CMTR1, PTS, GUCY1B1, BBS1, SULF1, EPHA2, KRT9,
USB1, RLN1, DNM3, TMEM59, RPS6KC1, MLPH, GZMA, TM7SF3, HHAT, VCY1B, DEGS1, PIGG, ULK2, IGFBP3, GRK3, STX11, FBXL5, CREB5, BHLHE41, EPHX3, NISCH, LIMK2, LOC107986346, KIF1A, SLC4A4,
LYST, ZNF226, PEX19, UVRAG, TERF2IP, CCL4, CCR1, RFPL2, HABP4, RAB6B, ZNHIT1, VPS11, CTSV, GSTCD, DHRS7, IFI27, ZNF337, APOBEC3C, LHPP, GTPBP8, CHST10, RYR2, BBS4, CRELD1, SCHIP1,
NCBP3, IFI6, SPATA2, SMUG1, SUPT7L, NAP1L3, PPIC, LOC124900388, STYK1, NKG7, BAX, GSAP, DKK3, KLF4, RAPGEF3, CLNS1A, DCAF4, HGSNAT, DAPP1, TM2D1, TMEM40, KIAA0930, PODNL1, PAOX, DIP2A,
STX12, ISG15, GSTT1, ZNF394, SP2, PDK2, HDAC9, KRT33A, NAGK, BSDC1, STARD5, DGKG, APOL6, TRIM22, DNASE1L1, OPTN, ATP10A, USP6, AP1S2, PGLYRP4, GNAI1, ZNF223, ZCWPW1, ZNF562, MLLT3,
TRAF6, TMPRSS5, HERC3, EPN3, USP18, THBS3, ZNF224, FOSB, RCBTB2, EXOC3, FXYD3, PRKACG, CROT, PGPEP1, STAT1, PPFIA4, STXBP1, GPR87, TSPAN32, TUBB4A, GZMH, MYCBP, ZNF518A, DYNC1I1, KCNN2,
ALG8, IFIT3, ANO2, TAOK1, CNKSR3, KRABD4, TMSB4Y, NOD2, CAND2, ZNF79, LAMTOR5, KBTBD4, TAAR2, KRT16, ZNF571, CASP9, EDA2R, MAFF, SPRR1B, DCHS2, CCDC71, YIPF1, MXRA7, PSG4, MAP6D1,
INKA2, COXFA4, MN1, HCFC2, ATG4A, TCTN1, KRT6B, BEX4, TTBK2, CLN8, PLEKHF1, FAT1, PLA2G4C, ATP1B2, GOLGA7, KRT6A, TNFSF12, WHRN, PTPN7, HECTD4, STAMBP, LPXN, SLFN12, ADAMTSL4, NOX4,
HLA-B, CNNM4, ETV7, TGFBRAP1, RTF2, SERPINI1, ADAM8, IL1B, PRKCQ, ZNF280A, ITGB7, EFR3B, SCRN1, PMAIP1, MYOD1, LOC124906748, NFKBIE, GALNT11, GABARAPL2, TBC1D12, RAB11FIP5, RAB38, REEP2, ZNF813, IL12RB2,
GHR, TNF, LRRC36, DIPK2B, OR12D2, NR4A2, ARMCX2, OR7C2, CCNE1, TXLNA, RBPJL, CSDC2, CGRRF1, IFNG, SLC25A17, CACNB4, PSMB5, ISG20L2, JMJD1C, GABRD, NOX5, PHACTR1, DHX40, LHB, IZUMO4,
RHOBTB1, FERRY3, CATSPER2, ADGRL3, HLA-DMA, TRPV5, COL8A2, PECR, TRIP4, PDE1C, FXYD7, SLC13A3, MOBP, PYHIN1, IRGQ, PNMA8A, CNKSR1, PARP8, MAPKBP1, NTF3, UPK3B, PLAC1, GRM6

Decreased expression (347):
PLK1, CDC20, KIF20A, UBE2C, CCNB2, LBR, TOP2A, DDIT4, PSRC1, G3BP1, CCT5, CDC25B, KIF11, AKT1, AURKB, HMMR, CCNA2, KIF14, MT2A, DEPDC1, CCNB1, SPC25, MAPK13, CDCA8, TM9SF3,
RPN1, BIRC5, PARP1, SMARCB1, TKT, NCAPD2, PTBP1, RPS6KA1, CDCA4, KIF4A, MKI67, CD320, RAI14, NDC80, TFDP1, HJURP, FKBP5, FBXO5, AURKA, TPX2, SEC61A1, GFUS, NEK2, CENPA, SNRPA,
LOC112694756, EIF4G1, KIF2C, ASPM, RUVBL1, CDC25C, HSPD1, DLGAP5, LARP1, TRIM28, ANKRD10, H1-10, KIF22, TCERG1, IRAK1, HNRNPU, CCNF, TRAP1, MT1X, NSDHL, SRMS, CDCA3, STXBP2, CARMIL1, NUBP2,
CTCF, HNRNPM, TUBGCP3, TROAP, CDK4, TP53, HS2ST1, SAFB, HNRNPA2B1, MTA1, TUBA4A, UBE2S, NUSAP1, PIMREG, CNOT8, KIF18A, SPAG5, CEBPD, SGF29, NCAPH, CARM1, ELAC2, PPP2R1A, NT5DC2, CIRBP,
NUP93, YKT6, TMPO, FPGS, IMP4, CCL21, NUDC, NOLC1, ZBTB16, ELAVL1, CANX, CUL4A, GPSM2, KIF18B, MPZL1, FOXM1, ETFB, MGAT4B, TTK, KIF15, KIF23, BORA, NCAPG2, LOC102724594, TOMM70,
DKC1, EML4, ATP13A1, HMGB3, TCOF1, NR2F6, PLOD3, LPL, ANP32B, CTDSP2, PFN1, PCBP1, MYBL2, PBK, BOP1, PTTG1, PRRC2A, AIFM1, MUC7, OIP5, ALG3, DAZAP1, AATF, NECTIN4, ECHDC1,
MRPL12, SMC4, RAB20, PUF60, CNBP, EXOSC8, UBE2M, GMDS, CEP55, SKA1, EBNA1BP2, GGT5, RBMX, GTSE1, TACC3, TDP1, MRPS18B, CS, SAE1, ABCF3, SORBS3, CHD1, HNRNPAB, NDC1, CNDP2,
INSIG1, SMARCC1, IARS2, BCAP31, PRH1, PPP6R1, PPP4C, HSPBP1, MAT2B, DNAJC5, LPO, PSMG1, TMEM109, HMGA1, MTERF3, REEP5, CTDNEP1, SF3B2, TGFBR2, VARS1, SAP30, NOC2L, FAIM, ARL6IP1, TBC1D10C,
SSRP1, PER1, HEATR1, ENY2, CDT1, HMGB2, PRMT1, MTDH, HNRNPK, SF3A2, MAP3K1, CLINT1, LMNB1, SNRPC, ARHGDIA, HSPB1, U2AF2, TBL1XR1, ING1, NCAPG, PPP1R14B, ARHGAP11A, NPM1, SAP30L, ILK,
HNRNPD, NEIL3, CHEK1, OSBPL11, PAFAH1B3, AARS1, CETN3, MAPK14, HACD3, SMARCD2, ECT2, FUS, EZH2, STX10, GTPBP6, SREBF1, PFAS, XRCC6, IGFBP4, MCM10, F8A2, PHGDH, CLN6, AMDHD2, ACOD1,
TOMM40, PLCB3, MAZ, PRC1, STIP1, AKAP12, NOC4L, ENO1, HNRNPDL, PARPBP, SYNCRIP, STATH, KIFC1, GSPT1, NUDT21, PHC2, HSPA1A, BAG6, MCM3, CCT6A, INTS15, SLC35F2, RCC1, DDX46, FARSA,
MRPS2, KDM1A, ENG, PTGES3, TAF9B, MRPL37, LAMB1, GNB1, CNOT3, TLCD3A, CXCL12, TRIM39-RPP21, EHMT1, MAGEA2B, ACSL1, BCLAF1, TUBGCP5, RPIA, RIPOR1, COASY, SRSF2, XPO7, CRLF3, PYCR1, TXLNG,
UBIAD1, EIF4EBP1, SRSF3, CPSF6, DGAT1, EBAG9, UBTF, BSG, GPS1, PRMT5, LPIN1, CDKN3, USP13, THAP11, AGPAT2, SEC62, HSPA9, PRB3, THOC6, DBN1, USP7, PUM2, GRK6, FLNA, MYBBP1A,
HSPA8, PRPF8, ZC3H4, RMI1, PTOV1, PRB4, TUFM, PCF11, HSD11B2, STEAP3, WASF3, ERO1A, VPREB3, DPM2, HMGB1, PDK4, PCNT, PAGR1, MRPL4, CAB39, SHCBP1, GMPS
